Gene set: Fulvestrant_LS 180
Species: Homo sapiens
Database: Harmonizome dataset Tahoe Therapeutics Tahoe 100M Perturbation Atlas
Description: Fulvestrant perturbation in LS 180 cell line (Tahoe Therapeutics)
Set type: drug perturbation
Association: gene-drug perturbation associations by differential expression of gene following drug perturbation
Measurement: gene expression by RNA-seq

Increased expression (100):
- HSPA5 (heat shock protein family A (Hsp70) member 5)
- EREG (epiregulin)
- RNF145 (ring finger protein 145)
- TXNIP (thioredoxin interacting protein)
- FAM13A (family with sequence similarity 13 member A)
- MDM2 (MDM2 proto-oncogene)
- GOLGA4 (golgin A4)
- TNFRSF10B (TNF receptor superfamily member 10b)
- SETD5 (SET domain containing 5)
- RAB3GAP1 (RAB3 GTPase activating protein catalytic subunit 1)
- WAC (WW domain containing adaptor with coiled-coil)
- KDM3A (lysine demethylase 3A)
- RBM39 (RNA binding motif protein 39)
- SLC7A11 (solute carrier family 7 member 11)
- RBPJ (recombination signal binding protein for immunoglobulin kappa J region)
- KMT2E (lysine methyltransferase 2E (inactive))
- DSCAM (DS cell adhesion molecule)
- GPCPD1 (glycerophosphocholine phosphodiesterase 1)
- PPP2R2A (protein phosphatase 2 regulatory subunit Balpha)
- GARS1 (glycyl-tRNA synthetase 1)
- NCOR1 (nuclear receptor corepressor 1)
- TFG (trafficking from ER to golgi regulator)
- GFPT1 (glutamine--fructose-6-phosphate transaminase 1)
- UBA6 (ubiquitin like modifier activating enzyme 6)
- ZFAND3 (zinc finger AN1-type containing 3)
- ANKRD11 (ankyrin repeat domain 11)
- SEC31A (SEC31 homolog A, COPII component)
- FNBP1L (formin binding protein 1 like)
- MED13L (mediator complex subunit 13L)
- USP3 (ubiquitin specific peptidase 3)
- CNOT1 (CCR4-NOT transcription complex subunit 1)
- COPA (coat protein complex I subunit alpha)
- IARS1 (isoleucyl-tRNA synthetase 1)
- LMO7 (LIM domain 7)
- OGA (O-GlcNAcase)
- ESYT2 (extended synaptotagmin 2)
- PNISR (PNN interacting serine and arginine rich protein)
- H1-0 (H1.0 linker histone)
- PICALM (phosphatidylinositol binding clathrin assembly protein)
- ZNF292 (zinc finger protein 292)
- RAB6A (RAB6A, member RAS oncogene family)
- P4HA1 (prolyl 4-hydroxylase subunit alpha 1)
- YTHDC1 (YTH N6-methyladenosine RNA binding protein C1)
- CCNL1 (cyclin L1)
- PUM2 (pumilio RNA binding family member 2)
- COG5 (component of oligomeric golgi complex 5)
- RAB1A (RAB1A, member RAS oncogene family)
- EPS8 (EGFR pathway substrate 8, signaling adaptor)
- STRN3 (striatin 3)
- WDR45B (WD repeat domain 45B)
- ZFC3H1 (zinc finger C3H1-type containing)
- KDM6A (lysine demethylase 6A)
- GSK3B (glycogen synthase kinase 3 beta)
- FHIP1A (FHF complex subunit HOOK interacting protein 1A)
- NUP58 (nucleoporin 58)
- SREBF2 (sterol regulatory element binding transcription factor 2)
- RNF43 (ring finger protein 43)
- NDRG1 (N-myc downstream regulated 1)
- PAN3 (poly(A) specific ribonuclease subunit PAN3)
- PSME4 (proteasome activator subunit 4)
- SPAG9 (sperm associated antigen 9)
- SUCO (SUN domain containing ossification factor)
- HELZ (helicase with zinc finger)
- PRRC1 (proline rich coiled-coil 1)
- TNKS (tankyrase)
- DYRK1A (dual specificity tyrosine phosphorylation regulated kinase 1A)
- MARCHF6 (membrane associated ring-CH-type finger 6)
- NEK7 (NIMA related kinase 7)
- NCKAP1 (NCK associated protein 1)
- ESRP1 (epithelial splicing regulatory protein 1)
- DHX15 (DEAH-box helicase 15)
- ADAM17 (ADAM metallopeptidase domain 17)
- SPRED2 (sprouty related EVH1 domain containing 2)
- PIK3C2A (phosphatidylinositol-4-phosphate 3-kinase catalytic subunit type 2 alpha)
- CDH17 (cadherin 17)
- TSC22D2 (TSC22 domain family member 2)
- RAB5A (RAB5A, member RAS oncogene family)
- SPPL3 (signal peptide peptidase like 3)
- CTNND1 (catenin delta 1)
- RLF (RLF zinc finger)
- ZMYM2 (zinc finger MYM-type containing 2)
- UBR2 (ubiquitin protein ligase E3 component n-recognin 2)
- FUBP1 (far upstream element binding protein 1)
- SENP6 (SUMO specific peptidase 6)
- MARK3 (microtubule affinity regulating kinase 3)
- MMAB (metabolism of cobalamin associated B)
- SRP54 (signal recognition particle 54)
- NOP58 (NOP58 ribonucleoprotein)
- EWSR1 (EWS RNA binding protein 1)
- PPP1CB (protein phosphatase 1 catalytic subunit beta)
- TRA2A (transformer 2 alpha homolog)
- ITGB1 (integrin subunit beta 1)
- TPD52 (tumor protein D52)
- KCMF1 (potassium channel modulatory factor 1)
- CSNK1A1 (casein kinase 1 alpha 1)
- TAF1D (TATA-box binding protein associated factor, RNA polymerase I subunit D)
- ACBD3 (acyl-CoA binding domain containing 3)
- ZNF654 (zinc finger protein 654)
- KDM2A (lysine demethylase 2A)
- AP3B1 (adaptor related protein complex 3 subunit beta 1)

Decreased expression (100):
TMSB10, NPSR1, PTMA, ATP1B1, HSP90AA1, RPS6, TPT1, GAPDH, RPS8, ACTG1, NALF1, RPLP1, RPS19, KRT18, ALCAM, RPL23, RPL35A, RPL34, RPS12, SLC12A2, CD55, GMDS, S100A6, RPL37A, CEMIP,
PDE4D, MT2A, MUC5AC, RPLP2, RPL36, RPL12, RPL31, FHIT, RPL26, RPL9, PTPRK, GRIN2B, RPS24, ASPH, POTEF, CEACAM5, PKM, HSP90B1, RPS23, IMMP2L, RPS25, GREB1L, RPL19, RPS29, EXT1,
RPS27, RPS27A, SMYD3, FAT1, PITPNC1, CALM1, RPL11, SLC35F3, TPM4, RPS3, S100A9, MUC17, HMGA1, RNF217, MYO1E, KRT19, RPL7A, RPS17, TUBB4B, RPS21, PSD3, RPS13, RAD51B, S100A10, RPS14,
CCND1, ZBTB20, LGALS3, KRT8, CCSER1, HSPD1, TFF1, EGFR, MAML3, RPS11, RPL35, ENO1, LDHA, RPL28, RPS20, RPL37, RPLP0, RPL17-C18orf32, RPL5, ACTN4, FTL, HMGB1, PPP3CA, MAML2, AGAP1
